Gene list: fluorocurarine-6219
Species: Homo sapiens
Database: Harmonizome dataset CMAP Signatures of Differentially Expressed Genes for Small Molecules
Set type: small molecule perturbation
Association: gene-small molecule associations by differential expression of gene following small molecule perturbation
Measurement: gene expression by microarray

Increased expression (99):
- AHNAK2 (AHNAK nucleoprotein 2)
- BRF2 (BRF2 general transcription factor IIIB subunit)
- PARP12 (poly(ADP-ribose) polymerase family member 12)
- GRTP1 (growth hormone regulated TBC protein 1)
- UNC119 (unc-119 lipid binding chaperone)
- CLN6 (CLN6 transmembrane ER protein)
- KDM6B (lysine demethylase 6B)
- ZFP30 (ZFP30 zinc finger protein)
- VPS39 (VPS39 subunit of HOPS complex)
- NF1 (neurofibromin 1)
- RAD23B (RAD23 nucleotide excision repair protein B)
- PLCD1 (phospholipase C delta 1)
- KCNJ3 (potassium inwardly rectifying channel subfamily J member 3)
- NFE2L3 (NFE2 like bZIP transcription factor 3)
- TMEM259 (transmembrane protein 259)
- MBD3 (methyl-CpG binding domain protein 3)
- SSPN (sarcospan)
- GNL3LP1 (G protein nucleolar 3 like pseudogene 1)
- USB1 (U6 snRNA biogenesis phosphodiesterase 1)
- TNFSF18 (TNF superfamily member 18)
- RAB6A (RAB6A, member RAS oncogene family)
- EPB41L4B (erythrocyte membrane protein band 4.1 like 4B)
- LDLRAD4 (low density lipoprotein receptor class A domain containing 4)
- ERC2-IT1 (ERC2 intronic transcript 1)
- MUL1 (mitochondrial E3 ubiquitin protein ligase 1)
- TEF (TEF transcription factor, PAR bZIP family member)
- LIG3 (DNA ligase 3)
- ULBP2 (UL16 binding protein 2)
- ERAP1 (endoplasmic reticulum aminopeptidase 1)
- ASPHD1 (aspartate beta-hydroxylase domain containing 1)
- DOK1 (docking protein 1)
- LY6G6C (lymphocyte antigen 6 family member G6C)
- SMC1A (structural maintenance of chromosomes 1A)
- CDADC1 (cytidine and dCMP deaminase domain containing 1)
- GTPBP4 (GTP binding protein 4)
- MGAT2 (alpha-1,6-mannosyl-glycoprotein 2-beta-N-acetylglucosaminyltransferase)
- NR2F1 (nuclear receptor subfamily 2 group F member 1)
- BMP2K (BMP2 inducible kinase)
- FAS (Fas cell surface death receptor)
- TIMP3 (TIMP metallopeptidase inhibitor 3)
- MINDY1 (MINDY lysine 48 deubiquitinase 1)
- SYNGR1 (synaptogyrin 1)
- DDX11 (DEAD/H-box helicase 11)
- RNF122 (ring finger protein 122)
- BCL2L10 (BCL2 like 10)
- IFT54 (intraflagellar transport 54)
- AP2A2 (adaptor related protein complex 2 subunit alpha 2)
- GON4L (gon-4 like)
- NOTCH2 (notch receptor 2)
- ARHGDIA (Rho GDP dissociation inhibitor alpha)
- ARFRP1 (ARF related protein 1)
- ANKZF1 (ankyrin repeat and zinc finger peptidyl tRNA hydrolase 1)
- ZBTB7A (zinc finger and BTB domain containing 7A)
- JRK (Jrk helix-turn-helix protein)
- ARFGEF2 (ARF guanine nucleotide exchange factor 2)
- RNFT2 (ring finger protein, transmembrane 2)
- CLN3 (CLN3 lysosomal/endosomal transmembrane protein, battenin)
- HLA-J (major histocompatibility complex, class I, J (pseudogene))
- LSM14B (LSM family member 14B)
- LRRC14 (leucine rich repeat containing 14)
- RNASEH2B (ribonuclease H2 subunit B)
- MTHFSD (methenyltetrahydrofolate synthetase domain containing)
- STYK1 (STY kinase 1)
- ACAD10 (acyl-CoA dehydrogenase family member 10)
- POLL (DNA polymerase lambda)
- RNF39 (ring finger protein 39)
- PCDHB1 (protocadherin beta 1)
- RETN (resistin)
- KCNAB1 (potassium voltage-gated channel subfamily A regulatory beta subunit 1)
- ZNF324 (zinc finger protein 324)
- SERPINE2 (serpin family E member 2)
- SND1-IT1 (SND1 intronic transcript 1)
- IFITM1 (interferon induced transmembrane protein 1)
- TBX10 (T-box transcription factor 10)
- KCNH2 (potassium voltage-gated channel subfamily H member 2)
- RMND5A (required for meiotic nuclear division 5 homolog A)
- DHODH (dihydroorotate dehydrogenase (quinone))
- DHX34 (DExH-box helicase 34)
- ZFTRAF1 (zinc finger TRAF-type and ring finger containing 1)
- SYNC (syncoilin, intermediate filament protein)
- HLA-G (major histocompatibility complex, class I, G)
- KDM8 (lysine demethylase 8 (putative))
- CLMN (calmin)
- ANKRD12 (ankyrin repeat domain 12)
- MYH7 (myosin heavy chain 7)
- FGF6 (fibroblast growth factor 6)
- KRIT1 (KRIT1 ankyrin repeat containing)
- RREB1 (ras responsive element binding protein 1)
- REEP1 (receptor accessory protein 1)
- IGLV4-60 (immunoglobulin lambda variable 4-60)
- AKR1C1 (aldo-keto reductase family 1 member C1)
- IRF9 (interferon regulatory factor 9)
- SUGP1 (SURP and G-patch domain containing 1)
- INHBA (inhibin subunit beta A)
- HPS1 (HPS1 biogenesis of lysosomal organelles complex 3 subunit 1)
- BTN2A1 (butyrophilin subfamily 2 member A1)
- NAA80 (N-alpha-acetyltransferase 80, NatH catalytic subunit)
- CPD (carboxypeptidase D)
- ENPP1 (ectonucleotide pyrophosphatase/phosphodiesterase 1)

Decreased expression (97):
- NCS1 (neuronal calcium sensor 1)
- ABHD14A (abhydrolase domain containing 14A)
- DUSP12 (dual specificity phosphatase 12)
- EVPL (envoplakin)
- C5 (complement C5)
- COL4A5 (collagen type IV alpha 5 chain)
- LYPLA2P1 (LYPLA2 pseudogene 1)
- BRPF1 (bromodomain and PHD finger containing 1)
- KCNMB3 (potassium calcium-activated channel subfamily M regulatory beta subunit 3)
- B4GALT2 (beta-1,4-galactosyltransferase 2)
- LRP5L (LDL receptor related protein 5 like (pseudogene))
- PHLDA3 (pleckstrin homology like domain family A member 3)
- KCNN4 (potassium calcium-activated channel subfamily N member 4)
- PPP4R3B (protein phosphatase 4 regulatory subunit 3B)
- NUDT1 (nudix hydrolase 1)
- ZNF574 (zinc finger protein 574)
- MITF (melanocyte inducing transcription factor)
- ANKRD40 (ankyrin repeat domain 40)
- METTL2B (methyltransferase 2B, tRNA N3-cytidine)
- LMNB1 (lamin B1)
- DYNC2H1 (dynein cytoplasmic 2 heavy chain 1)
- H1-4 (H1.4 linker histone, cluster member)
- CISH (cytokine inducible SH2 containing protein)
- HP1BP3 (heterochromatin protein 1 binding protein 3)
- SUZ12P1 (SUZ12 pseudogene 1)
- GMEB1 (glucocorticoid modulatory element binding protein 1)
- LOXL1 (lysyl oxidase like 1)
- PARP16 (poly(ADP-ribose) polymerase family member 16)
- BTF3P11 (basic transcription factor 3 pseudogene 11)
- PLA2G10 (phospholipase A2 group X)
- ZNF248 (zinc finger protein 248)
- SNAPC1 (small nuclear RNA activating complex polypeptide 1)
- KRT13 (keratin 13)
- PIGL (phosphatidylinositol glycan anchor biosynthesis class L)
- TRAIP (TRAF interacting protein)
- TKFC (triokinase and FMN cyclase)
- CNPY3 (canopy FGF signaling regulator 3)
- KIAA0894
- ZNF623 (zinc finger protein 623)
- FPGS (folylpolyglutamate synthase)
- ZNF180 (zinc finger protein 180)
- SUPT3H (SPT3 homolog, SAGA and STAGA complex component)
- SCAI (suppressor of cancer cell invasion)
- MCRS1 (microspherule protein 1)
- AEN (apoptosis enhancing nuclease)
- RNF31 (ring finger protein 31)
- SLC2A6 (solute carrier family 2 member 6)
- RASSF1 (Ras association domain family member 1)
- PAQR6 (progestin and adipoQ receptor family member 6)
- KRABD4 (KRAB domain containing 4)
- XYLT2 (xylosyltransferase 2)
- NINL (ninein like)
- TCTN2 (tectonic family member 2)
- PSKH1 (protein serine kinase H1)
- ARHGAP5 (Rho GTPase activating protein 5)
- TMC7 (transmembrane channel like 7)
- KIFC1 (kinesin family member C1)
- TIMM22 (translocase of inner mitochondrial membrane 22)
- CASP3 (caspase 3)
- SPATA7 (spermatogenesis associated 7)
- H1-3 (H1.3 linker histone, cluster member)
- INO80D (INO80 complex subunit D)
- MYH9 (myosin heavy chain 9)
- CNKSR1 (connector enhancer of kinase suppressor of Ras 1)
- RGS17 (regulator of G protein signaling 17)
- C10orf88 (chromosome 10 open reading frame 88)
- DGCR11 (DiGeorge syndrome critical region gene 11)
- MXD3 (MAX dimerization protein 3)
- RPUSD2 (RNA pseudouridine synthase domain containing 2)
- ARHGEF10L (Rho guanine nucleotide exchange factor 10 like)
- PTPRU (protein tyrosine phosphatase receptor type U)
- CNNM4 (cyclin and CBS domain divalent metal cation transport mediator 4)
- STAG3L4 (STAG3 cohesin complex component like 4 (pseudogene))
- PUS3 (pseudouridine synthase 3)
- ZNF280D (zinc finger protein 280D)
- ARMCX1 (armadillo repeat containing X-linked 1)
- ZNF14 (zinc finger protein 14)
- SH3GL1 (SH3 domain containing GRB2 like 1, endophilin A2)
- ZC3H12A (zinc finger CCCH-type containing 12A)
- THOP1 (thimet oligopeptidase 1)
- QTRT1 (queuine tRNA-ribosyltransferase catalytic subunit 1)
- STEEP1 (STING1 ER exit protein 1)
- MED15 (mediator complex subunit 15)
- KDM5C (lysine demethylase 5C)
- KLHL2 (kelch like family member 2)
- CFD (complement factor D)
- RNF126P1 (ring finger protein 126 pseudogene 1)
- MED9 (mediator complex subunit 9)
- RNF25 (ring finger protein 25)
- ERN2 (endoplasmic reticulum to nucleus signaling 2)
- NT5C (5', 3'-nucleotidase, cytosolic)
- CTNNBIP1 (catenin beta interacting protein 1)
- SCGB2A2 (secretoglobin family 2A member 2)
- RTL10 (retrotransposon Gag like 10)
- RAD54L2 (RAD54 like 2)
- ARMC6 (armadillo repeat containing 6)
- FIP1L1 (factor interacting with PAPOLA and CPSF1)
